Organism: Homo sapiens
Source: Harmonizome dataset Tahoe Therapeutics Tahoe 100M Perturbation Atlas
Set type: drug perturbation
Association: gene-drug perturbation associations by differential expression of gene following drug perturbation
Measurement: gene expression by RNA-seq

Increased expression (100):
- PLEC (plectin)
- MYH9 (myosin heavy chain 9)
- CEMIP (cell migration inducing hyaluronidase 1)
- FLNB (filamin B)
- ASPH (aspartate beta-hydroxylase)
- PRELID2 (PRELI domain containing 2)
- SMAD3 (SMAD family member 3)
- BCAR3 (BCAR3 adaptor protein, NSP family member)
- MBNL1 (muscleblind like splicing regulator 1)
- AHNAK (AHNAK nucleoprotein)
- FNDC3B (fibronectin type III domain containing 3B)
- HIVEP2 (HIVEP zinc finger 2)
- FOXO1 (forkhead box O1)
- MYOF (myoferlin)
- H1-0 (H1.0 linker histone)
- GPRC5A (G protein-coupled receptor class C group 5 member A)
- SEPTIN9 (septin 9)
- MSN (moesin)
- DOCK5 (dedicator of cytokinesis 5)
- APLP2 (amyloid beta precursor like protein 2)
- MACF1 (microtubule actin crosslinking factor 1)
- TBC1D8 (TBC1 domain family member 8)
- DST (dystonin)
- INTS6 (integrator complex subunit 6)
- BCL2L1 (BCL2 like 1)
- VCL (vinculin)
- SLC45A4 (solute carrier family 45 member 4)
- KRT17 (keratin 17)
- CUL4B (cullin 4B)
- SH3PXD2A (SH3 and PX domains 2A)
- ANKRD33B (ankyrin repeat domain 33B)
- CLU (clusterin)
- CTNND1 (catenin delta 1)
- MDM2 (MDM2 proto-oncogene)
- NAB1 (NGFI-A binding protein 1)
- CPNE1 (copine 1)
- NCOR2 (nuclear receptor corepressor 2)
- PICALM (phosphatidylinositol binding clathrin assembly protein)
- AOPEP (aminopeptidase O (putative))
- CTBP2 (C-terminal binding protein 2)
- TRIO (trio Rho guanine nucleotide exchange factor)
- CTNNA1 (catenin alpha 1)
- MAP4K4 (mitogen-activated protein kinase kinase kinase kinase 4)
- RALY (RALY heterogeneous nuclear ribonucleoprotein)
- KLF5 (KLF transcription factor 5)
- NEK7 (NIMA related kinase 7)
- LMO7 (LIM domain 7)
- RPL3 (ribosomal protein L3)
- FOXP1 (forkhead box P1)
- CRIM1 (cysteine rich transmembrane BMP regulator 1)
- ZC3HAV1 (zinc finger CCCH-type containing, antiviral 1)
- MED13L (mediator complex subunit 13L)
- FLNA (filamin A)
- DSCAM (DS cell adhesion molecule)
- ASAP2 (ArfGAP with SH3 domain, ankyrin repeat and PH domain 2)
- SMG1 (SMG1 nonsense mediated mRNA decay associated PI3K related kinase)
- AFAP1L2 (actin filament associated protein 1 like 2)
- ITGA6 (integrin subunit alpha 6)
- ARHGAP29 (Rho GTPase activating protein 29)
- ASXL1 (ASXL transcriptional regulator 1)
- CAMK2D (calcium/calmodulin dependent protein kinase II delta)
- NR3C1 (nuclear receptor subfamily 3 group C member 1)
- ITGA2 (integrin subunit alpha 2)
- NCOA3 (nuclear receptor coactivator 3)
- RPS21 (ribosomal protein S21)
- ANLN (anillin, actin binding protein)
- JAG1 (jagged canonical Notch ligand 1)
- OGA (O-GlcNAcase)
- LNPEP (leucyl and cystinyl aminopeptidase)
- EXT1 (exostosin glycosyltransferase 1)
- NDE1 (nudE neurodevelopment protein 1)
- OSBPL3 (oxysterol binding protein like 3)
- SOX13 (SRY-box transcription factor 13)
- ZNF217 (zinc finger protein 217)
- MT1X (metallothionein 1X)
- IQCJ-SCHIP1 (IQCJ-SCHIP1 readthrough)
- APP (amyloid beta precursor protein)
- BARX2 (BARX homeobox 2)
- ALDH3A1 (aldehyde dehydrogenase 3 family member A1)
- SFTPA2 (surfactant protein A2)
- HNRNPA2B1 (heterogeneous nuclear ribonucleoprotein A2/B1)
- TXNIP (thioredoxin interacting protein)
- COG6 (component of oligomeric golgi complex 6)
- PPP1R15A (protein phosphatase 1 regulatory subunit 15A)
- NUMA1 (nuclear mitotic apparatus protein 1)
- CAPRIN2 (caprin family member 2)
- LAMC1 (laminin subunit gamma 1)
- DIDO1 (death inducer-obliterator 1)
- ARGLU1 (arginine and glutamate rich 1)
- UBE2H (ubiquitin conjugating enzyme E2 H)
- ACTN1 (actinin alpha 1)
- PLAT (plasminogen activator, tissue type)
- YWHAZ (tyrosine 3-monooxygenase/tryptophan 5-monooxygenase activation protein zeta)
- ELF2 (E74 like ETS transcription factor 2)
- CLIC4 (CLIC family member 4)
- KDM6A (lysine demethylase 6A)
- CD44 (CD44 molecule (IN blood group))
- LIFR (LIF receptor subunit alpha)
- RALGAPB (Ral GTPase activating protein non-catalytic subunit beta)
- ELL2 (elongation factor for RNA polymerase II 2)

Decreased expression (100):
TIMP3, CD55, IL1RAPL1, ABI3BP, SULF1, ALCAM, POTEF, FTH1, KCNMA1, HSPG2, RAI14, SLC35F3, EMP1, IGF2, LDHA, SPINK5, RPS8, ANO1, HMGA1, NDRG1, SQLE, CALB1, FUT8, S100A11, HSP90AA1,
PGK1, MBOAT2, SCD, HSPA5, RPL35A, KCNK1, ZMYND8, PPARG, HLA-B, HM13, CSTB, ZEB1, LAMC2, F3, DDX60L, ST3GAL6, THBD, RPS6, PSD3, DDX17, OXR1, EIF2S2, ANXA1, RABGAP1L, ADAMTS6,
C4BPB, ENO1, ZCCHC7, NAV2, ERGIC1, NUCB2, VDAC1, IARS1, ABLIM3, RPL34, DPYD, TAX1BP1, HLA-E, MTSS1, ATF4, CD9, GOLGA4, ANKIB1, WDFY2, HSP90B1, PPDPF, FTL, B2M, P4HA1, CDCP1,
FOSL1, PCDH1, CSNK1E, ERO1A, TINAGL1, ARPC5, IFITM3, RPL39, TPM4, PTPRJ, GARS1, COL17A1, TMSB4X, ZRANB2, ENO2, PTP4A2, SPIRE1, CDH11, ZFP36L1, GBE1, RPL37A, HSPH1, SYN3, RPS25, SIPA1L3

Gene set: Anethole trithione_Hs 766T
Anethole trithione perturbation in Hs 766T cell line (Tahoe Therapeutics)
